Organism: Homo sapiens
Source: Enrichr library L1000 Kinase and GPCR Perturbations
Set type: genes differentially expressed after knockdown, knockout, mutation or overexpression of the named gene
Resource: https://clue.io/

Up-regulated or higher (300):
B3GNT2, SHH, MNAT1, TAPT1, CRYBB2, PIK3CB, IGF2R, DGCR6L, KRTAP1-3, RAD51D, GRID2, CCDC81, F2RL2, FNDC8, MMP27, MED9, FRMPD1, AGPAT4, ARAP1, NAG18, SF3A2, ATP8B3, TAS2R14, MMP25, TTBK2,
HSD17B8, BCAP29, PSG1, TRMT9B, INPPL1, GPSM3, SLC4A5, CNR1, MLXIP, SLC23A2, RARB, ELOVL5, OGA, ZNF81, UQCRB, ZNF460, GRIP1, RABGGTA, PI15, MAP1A, CHRNE, ADAM18, ICA1, BCL2L11, PIEZO1,
TTLL5, KIZ, XBP1, MROH9, PI4K2A, LPAR4, RNF208, ATRX, MAPK4, VENTXP1, TBC1D22B, IL9R, LILRP2, NSD3, TTC22, KLF3, HPS1, GRB7, TEDAR, RPL5, AFF1, GLE1, TGFB2, PCDHA10, TNR,
MYOM1, HTR7, SMPX, EPS15L1, PPIP5K1, ZC3H7B, ITGB1BP2, OR2S2, AFF4, LAMB4, OGFR, CRYBA2, STAM2, MTTP, HUNK, ZBED4, ZNF471, WRNIP1, GARNL3, ESRRB, MBD3, MED14, RANBP2, TSC22D4, MGC2889,
SLITRK3, RAPGEF3, RBM34, RNF2, DUOX2, MRPL41, CUL9, SYCE1L, GNPTAB, SLC22A2, NF2, ZBTB7A, AP4E1, CDC14A, TONSL, TXNIP, IDI2-AS1, OLAH, LAMA2, SLC2A6, KRT32, CSNK1G1, MSH4, OCRL, VPS33A,
ABCC10, MTRF1L, CCDC33, WDR25, HABP4, PLA2G2E, ZNF343, DHODH, HPS4, HRH4, NOCT, NRAP, TEAD3, NEURL1, TAAR5, GPR68, ECI1, LOC400084, RIPK2, CD22, CA3, CPT2, UBE2D3, SYT12, FAM149B1,
DTNB, LCOR, CRTC1, MLNR, SMG1, GNAT2, ZNF696, VCPIP1, PLEKHM1, NCR1, NEUROG1, KRTAP2-4, POU4F3, FLRT2, MYB, GABRA5, CRACDL, OR3A1, RAP1GAP, CTNNB1, TNFSF15, PHKB, ELF4, GOLGA6A, SAT1,
CEMP1, RECK, NABP1, SRPX2, MBTD1, ZNF140, ATXN2L, PTGIS, HS3ST3B1, SLC25A28, PAOX, RAD52, GAS2L1, RGS19, LOC100508797, SEPTIN4, CCIN, WNT3, MUSK, ZNF816, NPRL3, ZNF277, EVI5, BTBD7, RBFA,
MYL2, PRDM10, MLLT10, SOCS1, PDE7B, ZNF74, OR12D3, XCR1, SCARB1, LPP, PLA2G2F, RAPSN, TMEM144, CAPN10, KIAA1661, TNP2, MDK, COQ4, NUCLEOLIN, NUDT7, PDCD1LG2, STK38, PTTG2, EGR4, LBP,
CLTCL1, ITGAX, NR2C2, GPR88, NANOG, ATRNL1, INVS, PPY2P, SIKE1, MARK4, QTGAL, CRIP1, BCKDK, AKAP8, CSN3, TUBGCP2, MINK1, ZFR2, SARS2, PCDHB17P, FBXW4P1, ELAC1, SLC6A7, FRAT2, PRLR,
DIPK1A, STYXL1, RPL37, SLC1A6, PARD6B, HES2, GALR2, PCDHGA11, ZNF41, BTK, OR3A2, STK10, RXFP3, SOS2, SHANK1, FOXD3, DENND6B, VPS13D, GRM8, MB, CDH15, TSC1, KCNIP2, OSBPL11, RHOQ,
SERTAD3, GM2A, EIPR1, CEP290, MMP24, NLGN4Y, ZNF440, PFDN1, LRRC3, TEF, SIRT7, DNAJC15, BTRC, TAS2R10, IFNA7, GPR6, JMJD6, CPLX2, OTOF, OR7E19P, SPAG11A, TAS2R13, CRYBA1, LTC4S, PLSCR2

Down-regulated or lower (300):
ABCA11P, ABCB1, ABCB8, ACAT1, ACKR5, ACP6, ACTN4, ACTR5, AK2, ALAS1, ALG3, ALLC, ALOX12, ARFRP1, ARL8B, ARMC7, ARNT, ASF1B, ASTE1, ATP1B1, ATP6V0A2, AURKC, B3GNT4, BCHE, BCLAF1,
BRF1, C11orf24, C11ORF48, C1QBP, CACNG1, CALM2, CAND1, CASP8AP2, CCDC7, CCNB1, CDHR2, CDK4, CENPO, CFAP74, CFL1, CHAD, CHRNA6, CLP1, CMPK1, COL13A1, COL19A1, COL9A2, COLGALT2, COX10, CPAP,
CPD, CRYBB2P1, CSF3, CUL3, CXCR6, DBNDD1, DCAF1, DCAF15, DCLRE1B, DLEU1, DMTN, DMWD, DNAH2, DNAJC17, DNAJC9, DNPEP, DOCK10, DPF3, DR1, DRC4, DSC3, DSCC1, DTYMK, DYRK1B, EEF1G,
EHBP1L1, EI24, ELAVL2, ENDOU, ENOPH1, ENSA, EPS8, ETV1, FAM106A, FAM174B, FASTKD3, FBXO22, FCRL2, FGF16, FKBP4, FOXB1, FOXM1, FUZ, FYN, GATA2, GCA, GCDH, GDAP1L1, GJC1, GPR173,
GPR19, GPR31, GSTM2, GSTT4, GZMM, H2AP, H2AX, H2BC14, H2BC6, HACL2, HDAC3, HGC6.3, HIF3A, HKDC1, HMGB1, HNRNPR, HNRNPUL2, HTR5A, IARS2, IL17RC, IL22, ITGA10, JPH2, KAT8, KAZN,
KCNC3, KCNK7, KDM2A, LDHB, LENEP, LFNG, LILRA6, LLGL2, LMNA, LOC100129648, LOC80054, MADCAM1, MAGEC2, MAGI1, MAP3K10, MAP4K2, MBD1, MEAF6, MED27, METAP2, METTL1, MIS18A, MNX1, MOGAT2, MPL,
MRM1, MTHFR, MTRR, NCAPD3, NDC1, NDEL1, NDUFA9, NEUROD4, NFRKB, NIF3L1, NME1, NOL9, NPAS1, NPM3, NR1H4, NR2C1, NSL1, NUBPL, NUP107, NUSAP1, OPRM1, OR12D2, ORC2, ORC5, OSGEPL1,
PACRG, PACSIN2, PBLD, PCDHA2, PCLAF, PCSK6, PDPK1, PEX10, PGK2, PGRMC1, PHB2, PHF7, PHOX2B, PIGC, PIK3R4, PKP1, PLEKHF2, PLK4, PLPPR2, PNMA2, POFUT1, POLD2, POMT1, POU5F1B, POU6F1,
PPP1R17, PPP1R2C, PPP2R2D, PRKAA2, PRKAB1, PRKN, PRMT7, PRSS23, PSD, PSMB5, PSMC3, PSMD13, PSPC1, QSER1, RAB1B, RAD51C, RAD54L2, RFX2, RGS11, RNF121, ROS1, RPL23, RPL30, RPL7A, RPLP1,
RPS12, RPS13, RPS29, RPS3, RPSA, RSPH14, RTL8A, SAP130, SCNN1D, SDHC, SEMA4F, SEMA6B, SEPTIN8, SERPINA4, SF1, SH2D1A, SHBG, SIRT3, SLC13A2, SLC19A1, SLC35C1, SLC5A5, SMC3, SMG5, SMNDC1,
SNAPC4, SNX7, SPCS1, SPEF1, SPG7, SPHK2, SPIB, SPTLC1, SRP9, SRRM1, SS18L2, SSRP1, STAG2, SYDE1, SYNGR4, TARBP2, TBK1, TEX10, TIAL1, TIMM22, TKT, TM9SF4, TMEM94, TPI1, TREX1,
TRIB3, TRIM3, TRMO, TRMT61B, TRPM8, TSPAN9, TUBA4A, TYMS, UCP3, ULBP2, USP13, UTP20, VN1R1, VPS8, WDR12, WDR33, WDR41, YBX2, ZFP37, ZNF142, ZNF197, ZNF385D, ZNF408, ZSWIM8, ZWINT

Gene set: CDK4 knockdown 96h A549
